# CPC012 MCF7 6H-BRD-K30993697-10.0

Organism: Homo sapiens
Source: Enrichr library LINCS L1000 Chem Pert
Set type: genes differentially expressed after treatment with a drug or compound
Resource: https://clue.io/

Up-regulated or higher (32):
AICDA AKAP13 ALDOB AMT AMZ2 ANK1 APBB2 ATRX BBS9 BNC2 CCDC144A CCR3 CENPN CRTC3 CRY2 DAP DCTN5 DNAH3 FTSJ1 GRN HAGH HSPH1 IGHM MBNL2 MELK
NREP NUDT21 PTK2B SH3BP5 SNHG20 SYNGR3 TWF2

Down-regulated or lower (13):
B4GALT7, BEX4, CCDC40, CD3G, DTNA, GRM5, HAVCR1, IDUA, PHC1, PPP1CA, PREPL, ZNF821, ZNF83
